CB-13-OP88_0.1uM
Homo sapiens, Harmonizome dataset NIBR DRUG-seq U2OS MoA Box Gene Expression Profiles

Dose=0.1uM, Benzil, Carboxylesterase Inhibitors targeting CES1, CES2, CES3, CES1P1, CES5A (Novartis, 8651)

Link: https://pubchem.ncbi.nlm.nih.gov/compound/8651
Set type: drug perturbation
Association: gene-drug perturbation associations by differential expression of gene following drug perturbation
Measurement: gene expression by RNA-seq

Increased expression (1):
- CA3 (carbonic anhydrase 3)

Decreased expression (1):
- MYL6 (myosin light chain 6)
